# Airway Cultures Infected Sars-Cov-2 GSE153970 1

Organism: Homo sapiens
Source: Enrichr library RNAseq Automatic GEO Signatures Human
Set type: genes differentially expressed between conditions of a GEO RNA-seq study

Up-regulated or higher (250):
BNIP5 KYNU SPRR2A TMEM132A MMP9 EMP1 NTM BPGM IKBKE HBEGF PPARD ITGB8 PHGDH GLIPR2 VCAN TUBB3 BCL2A1 GBP6 DUOX2 IL32 S100A12 NCF2 CXCL16 CYGB CXCL2
S100A9 FAM167A ICAM1 PYCR1 LGALSL PDGFB PPBP TXNIP TFPI2 HYCC1 CTSC SAA4 MLLT11 LPXN PGLYRP4 ARHGEF37 ARRDC4 RIN3 STC2 SPRR2D ANXA1 LIPG TMEM265 TLCD1 IL36G
MB21D2 TNIP1 CDH2 PDE8A IL1A IVL SOWAHB A2ML1 S100A16 EDN1 SPRR2F TUBA1C TGFBR2 MARS1 FUT3 DSC2 TPM1 ALDH1A3 TMPRSS11E CSTB SEMA3A IL17C ULBP1 TNC CALM2
CBS CLDN4 PSAT1 CSF3 GJB2 DAPP1 MAGED4 DUSP5 PHLDA2 TFRC FGF5 TMCC3 BEAN1 NOD2 RND1 BMAL2 RHCG SH3KBP1 CCL20 TNFRSF9 SLC13A5 NAGK SPRR2E ERO1A CXCL3
CCL3 MACC1 NT5DC2 DCBLD2 SPRR3 IGFBP3 HMGN2P46 SPNS2 SEMA7A TMEM40 APOBEC3A EFNB2 KRT6B EMILIN2 PXDN TRIM16 TRIM36 SAA2-SAA4 VNN3P STEAP4 ALDH1L2 NFKBIZ IL1B SERPINB2 CDK5R1
LAYN ANKRD22 LIF EPB41L4B NCCRP1 CRABP2 NET1 CTXN1 TAGLN CXCL5 SERPINB8 ZC3H12A MGAM LSR SLC7A5 VEZT RTKN2 TPM4 LIPH WARS1 SH3TC2 KRTAP2-3 VNN1 ABCA12 RIGI
SERPINB1 COXFA4L3 HAS2 DUOXA2 IL6 GBP5 SOX9 CSRP1 ASNS CXCL6 MAP3K8 SLFN5 CSF2 CSGALNACT1 PCK2 SPRR1B ANXA3 UPK1B ADAMTS9 RAP2B TNFAIP3 TUBA1A PLAUR MISP TARS1
VPS37B HMOX2 ISG20 TUFT1 HDAC9 RAET1L NFKB2 BCAT1 EPS8L1 GRAMD2B SRD5A3 MTHFD2 PTAFR ALPL SERPINB7 SLC6A14 FST APOBEC3B PLAU EREG GARS1 SLC28A3 PGBD5 PSPH INHBA
SLC11A2 RHBDL2 SPRR1A ACTBL2 OCLN CXCL8 STMN1 LGALS1 ADAM8 PDZK1IP1 SHMT2 CRYBG2 ZNF185 AREG MAL2 SLC26A9 EHD1 FERMT1 MMP7 ANO1 TRIB3 C1orf74 TGFA KRT23 CORO1A
PLEKHN1 EHD3 MALL SPOCD1 IL23A IL1RN CKB S100A8 ADM2 DEFB4B CHAC1 CXCL1 CREB5 CDC42EP1 CCL28 DEFB4A COL22A1 CEACAM19 ZBED2 FUT2 ADAMTS14 UNC13D VGLL3 SCEL ODAPH

Down-regulated or lower (250):
ABCB6, ADM, ADSS1, AGFG2, AKR1B1, AKR1B10, AKR1C1, AKR1C2, AKR1C3, ALDH3A2, ANK1, ANK3, APOD, AQP3, ARHGAP23, ARL4C, ARL4D, ARSI, ATOH8, ATP1A1, ATP1B3, ATP6V1B1, ATXN3, AVPI1, BCL6,
BHLHE40, BICDL1, BPI, BRINP1, CALB1, CAND2, CAPN5, CBR1, CCNA1, CD14, CD36, CD70, CDH13, CEACAM5, CEBPD, CGNL1, CHDH, CHI3L1, CIMAP3, CLN3, CMBL, CNNM1, CREG1, CRTAP, CSF1,
CTSD, CTSH, CXCL17, CYBRD1, CYP2B7P, CYP4X1, DAPK2, DBP, DCN, DEPP1, DPP4, DPYD, DST, DTNB, DUSP10, DUSP23, DUSP9, EGLN3, EIF4EBP3, EPAS1, EPHX1, EPN3, ETS2, FAM131B, FANCE,
FAT2, FBXO2, FBXO32, FIBIN, FKBP5, FMO2, FOXN3, FOXQ1, FRAT2, FRY, FTL, FYB1, GCHFR, GLMP, GLS, GNPDA1, GNS, GPNMB, GPRC5C, GPX2, GPX4, GSR, GSTK1, H1-0, HDAC5,
HEXB, HEY1, HHLA1, HPGD, HS6ST1, HSD11B2, HSD17B14, HSD17B2, ID1, IER5L, IMPA2, INSR, IP6K3, ISYNA1, JADE2, JAG2, KANK2, KCNE4, KCNK5, KDSR, KLHDC8B, KLHL24, KLHL29, LAMA1, LAMA4,
LDLRAP1, LGALS7B, LIMCH1, LOXL4, LRRC61, LRRK1, LXN, MAN1C1, MAN2A2, MAP3K5, MMP3, MRPL34, MRPS6, MSMB, MT1X, MTUS1, MYLK, NDRG1, NEO1, NEU1, NEURL3, NHLH2, NID1, NIPAL4, NLGN4Y,
NME3, NPC1, NRARP, NRP2, NUPR1, OLFML2A, OTUD1, PAG1, PAK6, PARM1, PDGFD, PDK4, PER3, PFKFB2, PLAAT4, PLIN2, PLXDC2, PNLIPRP3, PODXL, PPARGC1A, PPM1H, PPP1R16B, PSAP, PSCA, PSG4,
PTPRB, RAMP1, RARRES1, RDH10, RHOBTB2, RP11-515E23.1, RYR1, S100A4, SASH1, SC5D, SCARA3, SCARB1, SCGB1A1, SCGB3A2, SCN1B, SCNN1A, SELENOP, SEMA6A, SIPA1, SLC16A7, SLC1A3, SLC27A3, SLC29A1, SLC2A1, SLC37A2,
SLC38A2, SLC40A1, SLC5A3, SLC5A5, SLC6A12, SLC6A6, SLCO4A1, SMAD9, SNCG, SOX2, SPIN4, SPINK1, SPIRE1, SPP1, SRGAP3, ST6GALNAC4, STEAP3, STRIP2, SYNE2, SYT8, TACC2, TBC1D2, TCHH, THEM6, THOC6,
TIPE3, TMEM229B, TMEM61, TMPRSS4, TMT1A, TMTC1, TNFSF9, TP73, TPP1, TPST2, TRAFD1, TREM2, TRPV4, TSC22D1, TSC22D3, UGT1A6, UNC5B, VAV3, VIPR1, VPS13D, ZBED10P, ZBTB16, ZNF114, ZNF488, ZSCAN4

Study: GSE153970
